# GSE182680,GSE182683 0 V 9 DEXAMETHASONE HUMAN

Organism: Homo sapiens
Source: Enrichr library RummaGEO DrugPerturbations 2025
Set type: genes differentially expressed after treatment with a drug or compound
Resource: https://rummageo.com/

Up-regulated or higher (251):
ABCA3 ACTR3B ADAMTS17 ADARB1 ADGRG4 ADGRL1 AFAP1L2 AIMP2 ALDH3A2 ALOX15B AMOTL1 ANO10 ANXA1 APP ARHGAP23 ARHGEF10 ARHGEF11 ARHGEF5 ARPP21 ASNS ATF5 ATP5MC1 ATP6V0A1 ATRN AUTS2
B4GALT2 B4GALT5 BCHE BCL11A C20orf204 CA8 CAMKMT CARS1 CBR1 CCDC50 CCDC6 CCDC86 CCNE1 CD4 CDH20 CEL CENPVL1 CENPVL2 CENPVL3 CHD7 CHRNA3 CIAO3 CKMT1A CNFN COL6A1
CRABP1 CRK CRLS1 CROCC CTTN CXCL1 CYB5A CYP1B1 DAB2IP DCLK3 DDX1 DHFR DHX33 DLK2 DNAJA4 DNM1 DRC11 DSTYK DUSP8 EBF4 EGFL6 ELOVL4 ENOX1 EPB41L1 EPHB2
ERICH6B ERRFI1 FAM174B FASTKD5 FCHO2 FJX1 FKBP5 FNDC10 FOXN4 FOXO3B FZD8 GALNT12 GALNT15 GALNT18 GARS1 GAS1 GJA3 GLI3 GLRB GOLGA6L9 GOLIM4 GPATCH4 GPHN GPRC5C GRIK5
HBA1 HECTD2 HOXB6 HPDL HSPA12B HSPA5 HTATIP2 IARS1 IFT20 IGF2BP3 IGLL1 IL26 IL7R IMPA2 INO80 KBTBD11 KDM5B KIAA1549 KIF16B KIF3B KLHL29 KREMEN1 KRT2 LMOD1 LONRF3
LPA LYST MAP3K5 MCCC2 MCRIP2 MEGF6 MLLT11 MMP15 MT1G MTHFD2 MTOR MTX3 MXRA8 MYH10 NBPF1 NCKAP1 NCS1 NETO2 NME1 NQO1 NRIP1 NTF4 NUAK1 NYNRIN OAT
ORM1 PARG PCDH10 PCNT PDE3B PDGFC PDLIM1 PER3 PFKFB2 PFN2 PGBD2 PHF21B PHKA1 PHLPP1 PKP1 PLA2G2F PLCB1 PNMA6A POLR1A PPIL1 PPIP5K1 PRAG1 PRDM13 PRG2 PRNP
PSMA6 PTPRD PYCR3 QTGAL RAG1 RAMP2 RBFOX2 RBP3 RDX RGMB RIMKLA RORB RORC RPP40 RRS1 RUBCNL SALL3 SCRN1 SDC1 SDC4 SEPTIN11 SFRP5 SH3RF3 SH3TC1 SKIC8
SLC22A17 SLC25A33 SLC35A1 SLC45A1 SMARCA1 SMARCA2 SMIM15 SPATC1 SPEG SRD5A3 SRSF8 SSBP2 ST3GAL6 STAC STK32B STOX1 STS SYNDIG1 TANC2 TBX20 TEAD1 TENT5C TFDP2 TIMP1 TIMP2
TM2D3 TMCO4 TMX4 TNFRSF10B TOGARAM1 TOR4A TOX2 TP53BP1 TRIM44 TRUB2 TSC22D3 TSFM TTC1 TTC28 TUBGCP5 TXNRD3 UAP1L1 UCHL3 URB2 XK YARS2 ZIC2 ZNF343 ZNF469 ZNF629
ZNRF3

Down-regulated or lower (84):
RCBTB2, ZNF615, GPX8, TRIM73, CD84, OR10AC1, AFF2, AFF3, NUGGC, MICA, EEF2K, NMT2, POLH, PDPK1, FASN, STAMBPL1, ADGRG3, CT45A10, RNF24, RECQL, SEC31B, SLC18A2, ZC3H6, MSH5, ZNF595,
PLAC8, STC2, ERN1, ZNF613, CDON, ST3GAL5, AMPH, OR8D1, GAS6, MYCBPAP, ARHGAP39, NPIPB15, MYT1L, TC2N, CIBAR1, TNFSF10, RNF213, MYO18B, GLIPR1L1, TBC1D9, L3MBTL1, DHDDS, MUC4, DEMA1, SERINC5,
GBP1, HIVEP2, P4HA1, LY75-CD302, VEGFC, TRPM2, LRRC37A2, RDH13, TBC1D4, C13orf46, SCD, PPFIA4, TRIM66, GRK3, MUSK, PLEKHA2, TNRC6B, INSIG1, SYNE1, TRAF5, ABLIM1, SCN8A, ATP8A1, SORBS2, ZNF160,
AMPD3, ANKRD33B, PRKCB, P2RX4, MLLT3, MSL3B, IFT172, SCML1, MAP3K12

Study: GSE182680, GSE182683
